24hr puromycin aminonucleoside
Rattus norvegicus, Enrichr library TG GATES 2020

Set type: genes differentially expressed in rat or human cells and tissues after a compound
Resource: https://toxico.nibiohn.go.jp/english/

Genes (395):
Stab2 Psd3 Ifi44l P2ry2 Hlx Fdft1 Tom1l3 Cldn10 Slc10a2 Csrp1 Tp53inp2 H2AW Slc22a8 Rtn4ip1 Nfkbia Cdc20 Rchy1 Ntng1 Rnd3 Syne2 Zfas1 Plxnb1 Atp2b2 Perp Idnk
Tmcc3 Fabp12 Fggy Slc25a45 Rcan2 Gstp3 Adh7 Islr Cdkl2 Klf4 Tfrc Slc25a32 Cxcl1 Sgk1 Ero1b Klf12 Reln Rprd1a Gbe1 Mfsd2a Wfdc3 Slco1a6 Abitram Mgll Rnf144a
Itga5 Nim1k Spa17 Fabp7 Isg15 Creld2 Immp2l RT1-CE5 Selenos Angptl4 Cebpd Psat1 Snd1 Sdsl Slbp Skida1 Xiap Cavin3 Ly75 Spc24 Ildr2 Thrsp Irf7 LOC102549726 Thbd
TRIM34B Gphn Shank2 Herc6 Fnip1 Pik3c2g Gpr108 Palm2akap2 Zfp612 Kif18b Tmem163 R3hdm2 Cadps2 Sh3gl3 Cnksr3 Pdia4 Ddit4 LOC100909928 Per1 Spon2 Epha4 Adra1b Eif4b Hamp Osbpl11
Ppid Knstrn Bcl2l11 Ptprd Slco1b2 Usp18 Dnase2b Usp2 Kif20a H6pd Trak2 Fzd1 Dlgap1 Eva1a Epcam Lbp Hacl1 Slc4a4 RT1-Ba Smim24 Pla2g6 Adra2b Cyp2b3 Cdc14a Aqp11
Yars2 Cdca3 Hes1 Fads2 Irf2bp2 Cant1 Meis1 Adk Sv2b Irak1bp1 Wtap Hsdl2 Tmed3 RGD1559600 Spg7 Tp53inp1 Tubb5 Tubb6 Rprm Pla1a Prc1 Rarb Fdps Wnk1 Anxa7
Elovl6 Znrf2 Ier3 Agmo Atp11c Pard3 Hao1 Pggt1b Usp9x Slc66a3 Wwox Egr1 Jade1 Nostrin Papss2 Hpgd Insig2 Slc6a6 Ddhd1 Sgcb Ceacam1 Arhgap11a Igsf10 Dnajb6 Aqp7
Mafb Sdc1 Ccne2 Ssr3 Ubd Cyp7a1 Foxh1 Homer1 Fhit Gpam Smim14 Top2a Klf9 Il1rap Iqgap2 Nusap1 Pak1 Slc35d2 Tspyl4 Arhgap6 Zfp84 LOC102555400 Hes6 Comtd1 Aldh1l1
Omd Orm1 Rad51b Aen Plpp3 Gnat1 Zbtb20 Adamts1 Parp6 Cdkn1a Abcb11 Rdh5 Dclre1b Asns Ttc7a Slc25a13 Hyou1 Inpp1 Cebpb Man1a1 Slc22a5 Tmbim7 Dpyd Amn1 Mphosph10 Slc19a2
Ctf1 Msl3l2 Sowahc Wfdc21 Itgb3 Il1rn Adgrv1 Nupr1 Dmac2l C2h4orf46 Slc6a13 C1h11orf24 Rin2 LOC102550246 Abcc2 Nfia Acaca Hmmr Jam2 Rasgef1b Aurka LOC102554398 Agpat3 Nox4 Gkap1
Pdk4 Ggct Apob Ip6k2 Casp4 Irs3 Nrcam Cyp8b1 Zfp874b Acsl1 Atosa Samd9l2 Pigy Ccng1 Dennd2d Spring1 Cndp1 Ccnd1 Arhgap42 Fasn Lcn2 Cgref1 Tm6sf1 Tom1l2 Mdm2
Slc25a15 Il7r Efna1 LOC684841 Adamts9 Il1r1 Dab1 Kif16b Sox6 LOC100912602 Rbp7 Slc27a5 Sh3yl1 Zfp324 Arl4a Abtb3 Oxld1 Tnfrsf12a B2m Il18bp Enpp3 Ccnl2 Ccnb1 Tob1 Ccno
Tcf21 Nat8 Fbxo30 Plcb1 Pth1r Gadd45g Clic2 Kynu Opa3 Otub2 Acss2 Kcnk5 Col5a1 Abcc9 Gadd45b Lurap1l Ldhd Lrba Sdf2l1 Nucb2 Pln Large1 Ptprk Tap1 Pm20d1
Ptrh1 Efna5 Fabp2 Pip4p2 Gpnmb Fgf1 Fabp5 Nsdhl Lin7a Mybl1 Rnf125 Vps13b Cd74 Irx1 Atp2a2 Cxcl9 Pcsk9 Tsc22d3 Ces1d Rab30 Ptk2b Bltp1 Mid1ip1 Slfn3 Zdhhc2
Gskip Slc25a21 Igf2bp3 Acly Sdc2 Mki67 Msmo1 Nrep Me1 Acacb Ect2 Oaf Nfil3 Uggt1 Macrod1 Nhej1 Nceh1 Ptprn Insig1 Caprin2 Dipk2a Pcdh18 Arhgef26 LOC100910424 Plk2
Ahctf1 Pcyox1 Abca8 Cdk1 Ccn2 Zfp354a LOC102554403 Lmcd1 Proser2 Slc22a23 Rhbdf1 Ghrl Iyd Cyb5b Cyp17a1 Vxn Chchd3 Ppia Thrb
